Gene list: PTGES
Species: Homo sapiens
Database: Harmonizome dataset LINCS L1000 CMAP CRISPR Knockout Consensus Signatures
Description: prostaglandin E synthase. The protein encoded by this gene is a glutathione-dependent prostaglandin E synthase. The expression of this gene has been shown to be induced by proinflammatory cytokine interleukin 1 beta (IL1B). Its expression can also be induced by tumor suppressor protein TP53, and may be involved in TP53 induced apoptosis. Knockout studies in mice suggest that this gene may contribute to the pathogenesis of collagen-induced arthritis and mediate acute pain during inflammatory responses. [provided by RefSeq, Jul 2008] (NCBI Entrez Gene Database, 9536)
Link: https://ncbi.nlm.nih.gov/gene/9536
Set type: gene perturbation
Association: gene-gene associations by differential expression of gene A following perturbation of gene B
Measurement: gene expression by L1000 assay

Increased expression (248):
TADA2A, DPYD, ITGA4, ESR1, RNASE6, ESRP1, UCP2, TMT1A, PAK1, MS4A6A, EMX2, SLC39A8, CLEC4A, CLEC7A, FGL2, CDC42EP3, MDFIC, TLR4, GPNMB, CADPS2, LY75, CETN2, CD86, COL4A5, CDS1,
PRKAR2B, TRPS1, CCR2, LY86, ZNF217, FAR2, NME5, CSGALNACT1, WFDC2, PSTPIP2, ZFPM2, MEIS1, CDCA4, MAP2K6, FYB1, FCGR2B, MPP1, GRB7, MAGEA3, DAZAP2, TOMM20, NELL2, HLA-DQA1, CXCL9, HMGB3,
SERPINA1, NEBL, FCGR2A, DACH1, CYBB, SLC22A4, PLEKHF2, SGK1, HMGA1, PTGER2, CXCL12, NAAA, LPAR6, SOSTDC1, C5AR1, DAXX, CELSR2, PRKCQ, ADCY1, IGSF6, STC1, FBP1, IARS2, AQP9, TBXA2R,
SERPINF1, SEMA4A, ZNF589, OLFM1, CD302, ACP5, TBC1D9, LAMP5, GRAMD1C, SLC15A2, NR2F1, TBX2, CCP110, GPR183, TBC1D31, NLGN4X, P2RY13, MEF2C, RASA4, GCA, MS4A4A, ZNF204P, ARRB2, CACNA2D3, SUCLG2,
DHRS9, CDH6, HCRTR1, XK, SLC44A4, ADAM28, PTPRO, F13A1, GNA14, STAU2, FZD6, H2AZ2, GAD1, MUC16, ZBTB18, AGTPBP1, FRAT2, TFPI2, CPB1, HMGB2, CLDN10, QKI, MNDA, FKTN, CTSS,
PALMD, SNAP25, NPL, FRY, PRKDC, RCBTB2, CLIC2, R3HDM2, BANK1, SLC14A1, IQCK, UBE3B, NTS, RAD54B, SYT1, ALAD, XIC, CEP15, SELENBP1, DCP2, BLNK, STAP2, ATP2C2, THEMIS2, ATP2A2,
ANOS1, ATAD2, HBB, CTSC, FECH, TENT5C, GNPTAB, RGS4, SSX2IP, RAB11FIP2, TFDP1, AMT, CCR1, LTBP1, NVL, BBOF1, CD4, CMAHP, TRAPPC2, ARFGEF1, CCNE2, PTPRN2, FTO, DMXL2, CCL13,
SORL1, RERE, LZTFL1, PLCL1, CEP43, FMR1, NUDT4, FGR, HMGN5, PLN, NIPSNAP2, VCAN, CEP70, TNNT1, TACSTD2, FGFR2, TRA2A, ATP8A1, MLF1, PRIM1, ARL3, TRHDE, GIMAP4, FZD5, PCLO,
PIP5K1B, EPCAM, AIF1, RNF138, LEFTY1, FCGR3B, TMEM14B, B3GALNT1, LCP2, KAT2B, MKRN1, SRRM1, TMOD1, PPP3CB, NSDHL, ID1, CCNA2, USP46, HELLS, NANOG, TPM2, EVI2A, ARHGAP6, CSF2RB, SLF2,
DCXR, SLC35E2B, RNF167, LEPR, OSBPL3, FAXDC2, VPS28, PDE4B, PLEK, CPVL, GALNT6, TRIP13, EIF2AK2, ZNF467, EDNRA, SMC1A, ENTPD3, NEFH, LRP2, FBXO21, AK5, UGP2, LTA4H

Decreased expression (250):
IFI6, PXDN, AKR1B10, APOD, COMP, SPINK1, TIMP3, FADS3, CIAO3, ABHD6, AMDHD2, TGFBR2, SERPINB5, IFI27, UBE2L6, HLA-B, COL11A1, SERPINE2, SCRG1, KRT14, ISG15, AZGP1, AREG, DNAJA3, SLC39A14,
APOA1, EMP1, MX1, DHRS2, RELB, CD79B, TRIB3, PCNA, MT1X, RGS16, CRYAB, LGALS4, CXCL8, MALL, BEX3, TFF2, CHAC1, ELN, RABAC1, HOPX, SOX9, KLK5, MYO6, ABCC2, ABCC3,
FSTL1, PSMB8, ETFB, REXO2, BST2, ASS1, ECM1, TM4SF4, EGR1, ACTN1, NR0B1, P3H1, CNN3, IFI35, ABLIM1, TNFRSF12A, BEX1, C1S, ZNF91, SH3TC1, MXRA7, SRC, H1-0, COL6A2, ARMCX3,
NT5E, REG1A, FGG, CD99, IFI44L, KRT15, MGP, APOB, SPINK2, ZW10, LGALS3BP, HSPA1A, PEG10, THBS4, UCHL1, POLDIP2, SULT1C2, HMGCS1, IGFBP4, ABAT, HLA-C, MAGED1, HLA-F, SOX4, PBXIP1,
IGHMBP2, RFTN1, KLF6, RBCK1, PLOD2, FKBP11, DSP, PLSCR1, SPATA20, PACSIN2, IFIT3, VGLL4, IL32, MVP, SERPINB2, PMM2, TNFRSF1A, PGF, ZHX2, BMP2, PENK, VPREB3, PTPRG, MIA, GNA11,
YIF1A, PJA1, FSTL3, GLS, AGT, ARMCX6, SLC7A5, DEPP1, RHOC, AGPAT2, LOX, NNMT, MMP2, CTSD, COCH, PSMB9, S100A10, CRCT1, CD81, TENT5A, SRPX, IRF7, C1R, H2BC12, GSN,
CLCN7, OLFML2B, DCHS1, PKP1, TSPAN8, ARSL, NIT1, MTUS1, NMB, ITGA6, ZNF395, ANGPTL4, CCL20, HMOX1, AADAC, TM4SF20, SLC2A6, GCNT3, ATF3, TTR, MMP14, LRRC15, EIF1AY, ORMDL2, FNDC3B,
ADIPOR2, NDRG4, LIMA1, ITGB4, NEDD4, MBNL2, TUBB2B, KRT17, GEM, IFNGR1, APOC3, GRB10, RRAGC, HMOX2, ASNS, MX2, TSPO, MYBPC1, EFNA1, UXT, SIL1, PMAIP1, CLEC3B, S100A4, LRP4,
ANTKMT, HSPB1, VTN, LIPG, TIMP4, GPX7, PTP4A3, GADD45B, REG3A, CXCL5, KLF2, ISLR, MXRA8, COQ8A, STC2, INHBA, JUNB, CXCL2, BTG1, OLFM4, ARFIP2, CRIP1, TYMS, MPDU1, FMOD,
JMJD6, MPG, EHD2, KDM5A, GLA, RAPSN, PDGFRB, ARHGEF2, NFKBIA, ACTN4, SPP1, SLC3A2, NOP2, TPSAB1, GPC3, CSNK1E, GBA1LP, LAMB2, CDH17, LTBP4, KDELR3, CP, HLA-A, FUT8, LCN2
